Organism: Homo sapiens
Source: Enrichr library LINCS L1000 Chem Pert
Set type: genes differentially expressed after treatment with a drug or compound
Resource: https://clue.io/

Up-regulated or higher (105):
- GABRB3 (gamma-aminobutyric acid type A receptor subunit beta3)
- JPT2 (Jupiter microtubule associated homolog 2)
- EPHA3 (EPH receptor A3)
- AP1M2 (adaptor related protein complex 1 subunit mu 2)
- HOXA1 (homeobox A1)
- MYCBP (MYC binding protein)
- DGCR11 (DiGeorge syndrome critical region gene 11)
- ARHGAP35 (Rho GTPase activating protein 35)
- CALU (calumenin)
- LAP3 (leucine aminopeptidase 3)
- PRCP (prolylcarboxypeptidase)
- DR1 (down-regulator of transcription 1)
- FZD3 (frizzled class receptor 3)
- DDX28 (DEAD-box helicase 28)
- PHKB (phosphorylase kinase regulatory subunit beta)
- ASXL2 (ASXL transcriptional regulator 2)
- RAB27A (RAB27A, member RAS oncogene family)
- BAHCC1 (BAH domain and coiled-coil containing 1)
- ARL6IP1 (ARL6 interacting reticulophagy regulator 1)
- CARMIL1 (capping protein regulator and myosin 1 linker 1)
- BAG4 (BAG cochaperone 4)
- ADAP2 (ArfGAP with dual PH domains 2)
- CHD8 (chromodomain helicase DNA binding protein 8)
- CCDC59 (coiled-coil domain containing 59)
- AK2 (adenylate kinase 2)
- CDK18 (cyclin dependent kinase 18)
- ANKRA2 (ankyrin repeat family A member 2)
- AGL (amylo-alpha-1,6-glucosidase and 4-alpha-glucanotransferase)
- AKR1B1 (aldo-keto reductase family 1 member B)
- FOXC2 (forkhead box C2)
- HEBP1 (heme binding protein 1)
- UBE2C (ubiquitin conjugating enzyme E2 C)
- TMT1A (thiol methyltransferase 1A)
- NOX4 (NADPH oxidase 4)
- EDEM2 (ER degradation enhancing alpha-mannosidase like protein 2)
- BBIP1 (BBSome interacting protein 1)
- ATP2B2 (ATPase plasma membrane Ca2+ transporting 2)
- EDEM3 (ER degradation enhancing alpha-mannosidase like protein 3)
- COPZ2 (coat protein complex I subunit zeta 2)
- AP2S1 (adaptor related protein complex 2 subunit sigma 1)
- ADAMTS7 (ADAM metallopeptidase with thrombospondin type 1 motif 7)
- FGF5 (fibroblast growth factor 5)
- HYMAI (hydatidiform mole associated and imprinted)
- AMDHD2 (amidohydrolase domain containing 2)
- LAMB4 (laminin subunit beta 4)
- HLF (HLF transcription factor, PAR bZIP family member)
- CCHCR1 (coiled-coil alpha-helical rod protein 1)
- APOE (apolipoprotein E)
- HAVCR1 (hepatitis A virus cellular receptor 1)
- ABCD3 (ATP binding cassette subfamily D member 3)
- NR1H2 (nuclear receptor subfamily 1 group H member 2)
- GAPDH (glyceraldehyde-3-phosphate dehydrogenase)
- CEP76 (centrosomal protein 76)
- CLN8 (CLN8 transmembrane ER and ERGIC protein)
- TNFRSF4 (TNF receptor superfamily member 4)
- HNF4G (hepatocyte nuclear factor 4 gamma)
- OR2S2 (olfactory receptor family 2 subfamily S member 2)
- ATP11A (ATPase phospholipid transporting 11A)
- HMX1 (H6 family homeobox 1)
- HOMER2 (homer scaffold protein 2)
- CAB39 (calcium binding protein 39)
- NR3C1 (nuclear receptor subfamily 3 group C member 1)
- SYK (spleen associated tyrosine kinase)
- ITM2B (integral membrane protein 2B)
- C6orf47 (chromosome 6 open reading frame 47)
- ITGB1 (integrin subunit beta 1)
- FAH (fumarylacetoacetate hydrolase)
- DTNA (dystrobrevin alpha)
- KIF18B (kinesin family member 18B)
- ESR1 (estrogen receptor 1)
- UTP14A (UTP14A small subunit processome component)
- SMYD3 (SET and MYND domain containing 3)
- ZNF148 (zinc finger protein 148)
- CD44 (CD44 molecule (IN blood group))
- HBB (hemoglobin subunit beta)
- ARID5B (AT-rich interaction domain 5B)
- CCKBR (cholecystokinin B receptor)
- CCR9 (C-C motif chemokine receptor 9)
- MAP1A (microtubule associated protein 1A)
- BAG3 (BAG cochaperone 3)
- ARHGAP33 (Rho GTPase activating protein 33)
- P4HTM (prolyl 4-hydroxylase, transmembrane)
- NABP1 (nucleic acid binding protein 1)
- DCTD (dCMP deaminase)
- LIMK1 (LIM domain kinase 1)
- ATP2C1 (ATPase secretory pathway Ca2+ transporting 1)
- AQP1 (aquaporin 1 (Colton blood group))
- FAM149B1 (family with sequence similarity 149 member B1)
- RNF167 (ring finger protein 167)
- EN1 (engrailed homeobox 1)
- DDB2 (damage specific DNA binding protein 2)
- SLC26A1 (solute carrier family 26 member 1)
- ATP2B3 (ATPase plasma membrane Ca2+ transporting 3)
- ART1 (ADP-ribosyltransferase 1)
- HLTF (helicase like transcription factor)
- UBQLN2 (ubiquilin 2)
- BAP1 (BRCA1 associated deubiquitinase 1)
- NUDT7 (nudix hydrolase 7)
- IL6ST (interleukin 6 cytokine family signal transducer)
- SH3BP5 (SH3 domain binding protein 5)
- ATP2B1 (ATPase plasma membrane Ca2+ transporting 1)
- PAN2 (poly(A) specific ribonuclease subunit PAN2)
- C11orf71 (chromosome 11 open reading frame 71)
- CDC40 (cell division cycle 40)
- BCLAF1 (BCL2 associated transcription factor 1)

Down-regulated or lower (112):
PTK2B, DNAH3, TPI1, IPO13, ASMT, CLCNKB, CCNB1, TALDO1, BRCA2, ZXDC, QTMAN, RAB27A, CD7, BAD, PUM2, CRYGC, BABAM2, ATP9A, IL13RA1, IL27RA, ARHGAP33, APOC4, ATN1, GNG11, EAF2,
AKR1C1, BLOC1S1, CRB1, WNT6, DLG4, AOAH, ATP6V0C, ZSWIM1, ID4, ARHGAP32, ADCY2, ATXN1, GPATCH3, ELK4, RAB11FIP2, ATG12, CNOT6, AP1S2, HBS1L, HBB, PCLAF, AKR7A3, CPOX, ADGRE5, AAK1,
GATA2, DAXX, RECK, GCAT, ACOT7, AP1S1, DDX27, CASKIN2, MAP4K5, ERGIC3, GABRR2, CCL5, AGPAT5, ALDOB, ATP5MJ, STAT5B, HDC, FUBP1, FNDC3A, APEH, CAPNS1, EIF5A, HOXB8, EIF4B, EHD1,
IDH2, PTPN21, ACADL, CDC14A, CCDC33, BLK, NALF2, HSPH1, KIAA0509, UBE3C, PYGL, PROM1, DNTTIP2, STX1A, CRY2, AFF1, DPF2, GJB5, TCF3, CHD3, CLEC7A, EIF2B3, MSH6, PGGHG, NGRN,
ARHGDIB, ZXDB, CD55, EIF1AX, ACTL8, HESX1, EHMT1, CRIPT, TANC2, MELK, DDAH1, GABBR1

Gene set: CPC006 NCIH596 6H-4-demethoxydaunorubicin hydrochloride (65)-0.08
